# CPC001 PC3 24H-halcinonide-10.0

Organism: Homo sapiens
Source: Enrichr library LINCS L1000 Chem Pert
Set type: genes differentially expressed after treatment with a drug or compound
Resource: https://clue.io/

Up-regulated or higher (11):
- IGFBP1 (insulin like growth factor binding protein 1)
- TAF6 (TATA-box binding protein associated factor 6)
- CFH (complement factor H)
- APC2 (APC regulator of Wnt signaling pathway 2)
- CLCNKB (chloride voltage-gated channel Kb)
- MYLK (myosin light chain kinase)
- PPP3CB (protein phosphatase 3 catalytic subunit beta)
- FLJ42627 (uncharacterized LOC645644)
- C19orf53 (chromosome 19 open reading frame 53)
- DSP (desmoplakin)
- CASKIN2 (CASK interacting protein 2)

Down-regulated or lower (8):
- ATF1 (activating transcription factor 1)
- CCND1 (cyclin D1)
- CD163 (CD163 molecule)
- DTX2 (deltex E3 ubiquitin ligase 2)
- FUBP1 (far upstream element binding protein 1)
- HNRNPH3 (heterogeneous nuclear ribonucleoprotein H3)
- NR0B1 (nuclear receptor subfamily 0 group B member 1)
- NRTN (neurturin)
